Gene set: Betamethasone dipropionate_A-427
Species: Homo sapiens
Database: Harmonizome dataset Tahoe Therapeutics Tahoe 100M Perturbation Atlas
Description: Betamethasone dipropionate perturbation in A-427 cell line (Tahoe Therapeutics)
Set type: drug perturbation
Association: gene-drug perturbation associations by differential expression of gene following drug perturbation
Measurement: gene expression by RNA-seq

Increased expression (100):
- HSP90AB1 (heat shock protein 90 alpha family class B member 1)
- HSP90AA1 (heat shock protein 90 alpha family class A member 1)
- GAPDH (glyceraldehyde-3-phosphate dehydrogenase)
- POTEF (POTE ankyrin domain family member F)
- PCBP2 (poly(rC) binding protein 2)
- VIM (vimentin)
- NPM1 (nucleophosmin 1)
- RPS12 (ribosomal protein S12)
- CPOX (coproporphyrinogen oxidase)
- EEF2 (eukaryotic translation elongation factor 2)
- PHLDA1 (pleckstrin homology like domain family A member 1)
- YBX1 (Y-box binding protein 1)
- AREG (amphiregulin)
- FTL (ferritin light chain)
- PABPC1 (poly(A) binding protein cytoplasmic 1)
- HSPD1 (heat shock protein family D (Hsp60) member 1)
- RPS6 (ribosomal protein S6)
- CCNL1 (cyclin L1)
- EEF1G (eukaryotic translation elongation factor 1 gamma)
- HNRNPA1 (heterogeneous nuclear ribonucleoprotein A1)
- TUBA1B (tubulin alpha 1b)
- TBK1 (TANK binding kinase 1)
- PTMS (parathymosin)
- PFN1 (profilin 1)
- SMC4 (structural maintenance of chromosomes 4)
- RRM2 (ribonucleotide reductase regulatory subunit M2)
- SET (SET nuclear proto-oncogene)
- HMGA1 (high mobility group AT-hook 1)
- FTH1 (ferritin heavy chain 1)
- RPL3 (ribosomal protein L3)
- LOC112694756 (uncharaterized LOC112694756)
- PDK4 (pyruvate dehydrogenase kinase 4)
- ITGB1 (integrin subunit beta 1)
- HDGF (heparin binding growth factor)
- ATP5F1B (ATP synthase F1 subunit beta)
- DEK (DEK proto-oncogene)
- VPS72 (vacuolar protein sorting 72 homolog)
- AKAP9 (A-kinase anchoring protein 9)
- POLR2A (RNA polymerase II subunit A)
- PCM1 (pericentriolar material 1)
- RPS2 (ribosomal protein S2)
- FXR1 (FMR1 autosomal homolog 1)
- KTN1 (kinectin 1)
- BRD2 (bromodomain containing 2)
- TOP2A (DNA topoisomerase II alpha)
- SF3B2 (splicing factor 3b subunit 2)
- RPL23 (ribosomal protein L23)
- RPS4X (ribosomal protein S4 X-linked)
- HSPA8 (heat shock protein family A (Hsp70) member 8)
- PEG10 (paternally expressed 10)
- CENPF (centromere protein F)
- RPS23 (ribosomal protein S23)
- RBM25 (RNA binding motif protein 25)
- APLP2 (amyloid beta precursor like protein 2)
- ARID4B (AT-rich interaction domain 4B)
- CAMTA1 (calmodulin binding transcription activator 1)
- PPIL4 (peptidylprolyl isomerase like 4)
- LDHB (lactate dehydrogenase B)
- TRA2A (transformer 2 alpha homolog)
- PER1 (period circadian regulator 1)
- PPDPF (pancreatic progenitor cell differentiation and proliferation factor)
- EEF1A1 (eukaryotic translation elongation factor 1 alpha 1)
- RPLP2 (ribosomal protein lateral stalk subunit P2)
- ATP5F1E (ATP synthase F1 subunit epsilon)
- ADAM17 (ADAM metallopeptidase domain 17)
- FOXM1 (forkhead box M1)
- HSP90B1 (heat shock protein 90 beta family member 1)
- LUC7L3 (LUC7 like 3 pre-mRNA splicing factor)
- GOLIM4 (golgi integral membrane protein 4)
- CLDND1 (claudin domain containing 1)
- NACA (nascent polypeptide associated complex subunit alpha)
- CHD1 (chromodomain helicase DNA binding protein 1)
- TPM3 (tropomyosin 3)
- RPS26 (ribosomal protein S26)
- KMT2E (lysine methyltransferase 2E (inactive))
- EIF4G1 (eukaryotic translation initiation factor 4 gamma 1)
- NDUFV2 (NADH:ubiquinone oxidoreductase core subunit V2)
- EGLN1 (egl-9 family hypoxia inducible factor 1)
- P4HB (prolyl 4-hydroxylase subunit beta)
- DCAF7 (DDB1 and CUL4 associated factor 7)
- LOC102724023 (glutamine amidotransferase class 1 domain containing 3B)
- UBA6 (ubiquitin like modifier activating enzyme 6)
- NAMPT (nicotinamide phosphoribosyltransferase)
- ERRFI1 (ERBB receptor feedback inhibitor 1)
- RPS14 (ribosomal protein S14)
- TFG (trafficking from ER to golgi regulator)
- THOC1 (THO complex subunit 1)
- EIF5AL1 (eukaryotic translation initiation factor 5A like 1)
- RHOA (ras homolog family member A)
- ERO1A (endoplasmic reticulum oxidoreductase 1 alpha)
- H2AZ1 (H2A.Z variant histone 1)
- PPIG (peptidylprolyl isomerase G)
- SRSF11 (serine and arginine rich splicing factor 11)
- NR4A2 (nuclear receptor subfamily 4 group A member 2)
- RNPS1 (RNA binding protein with serine rich domain 1)
- RPL8 (ribosomal protein L8)
- NR2F1 (nuclear receptor subfamily 2 group F member 1)
- WWOX (WW domain containing oxidoreductase)
- RPS8 (ribosomal protein S8)
- PIK3R3 (phosphoinositide-3-kinase regulatory subunit 3)

Decreased expression (100):
- SEMA3A (semaphorin 3A)
- NLGN1 (neuroligin 1)
- PDE4D (phosphodiesterase 4D)
- DST (dystonin)
- MMP12 (matrix metallopeptidase 12)
- PCDH7 (protocadherin 7)
- ERBB4 (erb-b2 receptor tyrosine kinase 4)
- DPYD (dihydropyrimidine dehydrogenase)
- SMURF2 (SMAD specific E3 ubiquitin protein ligase 2)
- RASAL2 (RAS protein activator like 2)
- CELF2 (CUGBP Elav-like family member 2)
- NEBL (nebulette)
- EHBP1 (EH domain binding protein 1)
- LRRTM4 (leucine rich repeat transmembrane neuronal 4)
- ZNF804A (zinc finger protein 804A)
- HMGA2 (high mobility group AT-hook 2)
- CLDN1 (claudin 1)
- ROBO2 (roundabout guidance receptor 2)
- DLC1 (DLC1 Rho GTPase activating protein)
- CMIP (c-Maf inducing protein)
- TENM3 (teneurin transmembrane protein 3)
- AHNAK (AHNAK nucleoprotein)
- RERE (arginine-glutamic acid dipeptide repeats)
- ALDH1A1 (aldehyde dehydrogenase 1 family member A1)
- SLC38A2 (solute carrier family 38 member 2)
- CUBN (cubilin)
- SRGAP1 (SLIT-ROBO Rho GTPase activating protein 1)
- HSPA5 (heat shock protein family A (Hsp70) member 5)
- RABGAP1L (RAB GTPase activating protein 1 like)
- MTAP (methylthioadenosine phosphorylase)
- IMMP2L (inner mitochondrial membrane peptidase subunit 2)
- EIF4G3 (eukaryotic translation initiation factor 4 gamma 3)
- ERC1 (ELKS/RAB6-interacting/CAST family member 1)
- NR5A2 (nuclear receptor subfamily 5 group A member 2)
- CARD16 (caspase recruitment domain family member 16)
- DCBLD2 (discoidin, CUB and LCCL domain containing 2)
- SEMA3C (semaphorin 3C)
- TAS2R14 (taste 2 receptor member 14)
- ZBTB20 (zinc finger and BTB domain containing 20)
- CRIM1 (cysteine rich transmembrane BMP regulator 1)
- ADGRG6 (adhesion G protein-coupled receptor G6)
- STARD4 (StAR related lipid transfer domain containing 4)
- SERPINB2 (serpin family B member 2)
- BCHE (butyrylcholinesterase)
- ANKRD28 (ankyrin repeat domain 28)
- CCSER1 (coiled-coil serine rich protein 1)
- PDGFC (platelet derived growth factor C)
- SNCA (synuclein alpha)
- KCNQ5 (potassium voltage-gated channel subfamily Q member 5)
- SPIDR (scaffold protein involved in DNA repair)
- SYT1 (synaptotagmin 1)
- RIMS2 (regulating synaptic membrane exocytosis 2)
- IFIH1 (interferon induced with helicase C domain 1)
- LPP (LIM domain containing preferred translocation partner in lipoma)
- MSRB3 (methionine sulfoxide reductase B3)
- ANKRD12 (ankyrin repeat domain 12)
- HERC4 (HECT and RLD domain containing E3 ubiquitin protein ligase 4)
- MYPN (myopalladin)
- NF1 (neurofibromin 1)
- MARCHF4 (membrane associated ring-CH-type finger 4)
- CUX1 (cut like homeobox 1)
- ANXA1 (annexin A1)
- ELP4 (elongator acetyltransferase complex subunit 4)
- CDK6 (cyclin dependent kinase 6)
- SCD (stearoyl-CoA desaturase)
- USP34 (ubiquitin specific peptidase 34)
- ZFAND3 (zinc finger AN1-type containing 3)
- DTNA (dystrobrevin alpha)
- TRIO (trio Rho guanine nucleotide exchange factor)
- ANKS1B (ankyrin repeat and sterile alpha motif domain containing 1B)
- TEAD1 (TEA domain transcription factor 1)
- ZSWIM6 (zinc finger SWIM-type containing 6)
- ITGBL1 (integrin subunit beta like 1)
- EXOC4 (exocyst complex component 4)
- DOCK1 (dedicator of cytokinesis 1)
- FSTL5 (follistatin like 5)
- UBE2E2 (ubiquitin conjugating enzyme E2 E2)
- P3H2 (prolyl 3-hydroxylase 2)
- SMYD3 (SET and MYND domain containing 3)
- AP3B1 (adaptor related protein complex 3 subunit beta 1)
- EGFR (epidermal growth factor receptor)
- SBF2 (SET binding factor 2)
- TMCC1 (transmembrane and coiled-coil domain family 1)
- AFF4 (ALF transcription elongation factor 4)
- RAD51B (RAD51 paralog B)
- LRBA (LPS responsive beige-like anchor protein)
- MACF1 (microtubule actin crosslinking factor 1)
- UAP1 (UDP-N-acetylglucosamine pyrophosphorylase 1)
- VTI1A (vesicle transport through interaction with t-SNAREs 1A)
- TBL1XR1 (TBL1X/Y related 1)
- CTNNA1 (catenin alpha 1)
- SPATS2 (spermatogenesis associated serine rich 2)
- CANX (calnexin)
- CEP112 (centrosomal protein 112)
- MAP1B (microtubule associated protein 1B)
- ITGA2 (integrin subunit alpha 2)
- RBMS3 (RNA binding motif single stranded interacting protein 3)
- ASPH (aspartate beta-hydroxylase)
- RIMKLB (ribosomal modification protein rimK like family member B)
- AK1 (adenylate kinase 1)
